Gene list: CSNK1E knockdown 96h HA1E
Species: Homo sapiens
Database: Enrichr library L1000 Kinase and GPCR Perturbations
Set type: genes differentially expressed after knockdown, knockout, mutation or overexpression of the named gene
Resource: https://clue.io/

Up-regulated or higher (300):
RRP15, SOX30, TXNRD3, CATSPERB, CRHR1, AVP, DKFZP434C153, ZNF79, GJA9, DDR1-DT, NKRF, OBI1, CALR, ZNF200, RAP1GAP, RBBP9, TNP2, PAX4, ZNF335, PCDHGA9, HOXB5, RRP12, TSC2, PVT1, HRH4,
WRNIP1, L3MBTL1, DDX3X, LDAF1, CENPA, CADM3, FAM106A, CCDC30, TBC1D30, CAMK2B, DTNA, EDA, CD53, SPIN2A, LOC57399, ZNF174, ITGAM, TAF5, LILRP2, CALCR, XIST, HOXA4, MSH4, ZNF222, KIAA0087,
RINT1, ADAM18, FAM204A, ZCCHC4, HGC6.3, EIF2B5, PDE9A, ZNF586, SCN2B, ALX4, THRA, HES2, KLHL21, RIOK3, CDH22, DHX57, PAX1, SLC6A11, ANGEL2, AFG2B, POLR2J4, OR1F2P, THRB, GNB1L, POU2F2,
YY2, MOG, POP1, WNT2B, DHX16, TSKU, SPTBN5, MBD4, MRPS11, FNDC8, USP46, SHBG, MCPH1, KCNJ14, AVPR2, POU6F2, SLC5A1, ZNF675, TAS2R3, DLEU1, CDIP1, LIPF, SSTR3, TLL2, PACSIN3,
GOLGA8G, HCRTR1, CRACDL, NME7, AIRE, CUL3, NPHP4, CPSF4, RADX, ARSD, WTAP, ADAP2, SORBS2, MTAP, OTOF, DYRK3, PCDHA10, NOX5, NRL, PHACTR1, ARHGAP35, SSX5, POLG, CST8, IL1RAPL1,
PHF24, CPA1, TMEM144, PCDHGC3, LY6G6E, PRIM2, AFF3, LOC441204, DNAJC15, S1PR2, CRYGA, TSSC4, ZNF221, GIPR, ZNF45, TLR3, NOS1, EPCIP, NR4A3, HOXB6, SAA3P, TTLL5, EIF2S1, GPR25, LFNG,
TTPAL, CUZD1, KLHL35, SEC14L3, BTRC, MCFD2, SPACA1, LGALS13, GADD45GIP1, NUCLEOLIN, CPNE7, MPPED1, ARL4C, PGK2, CRNKL1, HGFAC, NLE1, TRIM24, PACC1, DRICH1, ATP8B3, NYX, MRM3, PCDHA5, LINC00260,
TAS2R9, XCR1, TOX3, GART, S100B, CNTN2, ZFY, PCDHGA1, NPR1, TBX4, SLC9A2, GMEB2, PIK3R3, KCNMB2, SMCHD1, OPN1SW, CRIP1, FLJ20712, NF1, IFNA21, LAS1L, NOP14-AS1, INSL6, MDH2, ADCYAP1R1,
RASSF1, IL1B, ZNF614, MFAP1, OR7C1, RARS2, AOC4P, CRYBA4, E2F2, CSTA, CDK5RAP1, PDCD1, DNAJA4, ARPC5, TSSK1B, MRPS10, LOC284244, SFRP5, MAP1LC3B, KLF17P1, LTF, LPL, FFAR3, LINS1, TRPC5,
FOXL1, MCF2, NR0B1, ERC2-IT1, ZFP69B, ZNF442, GDPD2, KIAA0319, CACNA1G, EPYC, DIAPH3, ETV6, NPBWR2, HSF2BP, PLAAT1, TUB, GRIN2B, MC5R, QTRT1, OR7C2, MPL, CCNT2, C19orf73, ZNF550, SNAI2,
PAICS, ALLC, MLNR, PSPN, DGCR5, POMC, ZNF440, COG2, DNAH17, PUS1, SPAG11B, CTAGE11P, ZNF287, LOC100093698, CCT8L2, FTCD, LOC100130331, SNX17, RNF17, TPMT, ZNF154, SPTBN4, KHDC4, MAGEA8, GABRQ,
IL9R, FAM53C, ZNF224, SUGP1, ESRRB, ZNF234, NEUROG3, LOC729164, PHEX, TCFL5, PRAMEF12, RBM26, BRDT, MYO1F, TRBC2, GPX5, H2BC11, CATSPERG, TRIM23, FLRT1, TNFRSF10D, ZNF343, CACNG1, PDE7B, FSTL4

Down-regulated or lower (300):
ACADVL, ACBD4, ACO2, ACOT13, ACP5, ADAM19, ADAM20, ADARB1, AGFG1, AGPS, AHNAK, AKAP7, AKAP8, AKR1C3, ALDOAP2, ALG12, ANXA7, AP1G2, APBA3, AQP6, ARHGEF16, ATAD3A, ATG14, ATP2C1, ATP5PF,
ATP9B, B3GAT1, BICDL1, BLTP2, BLVRA, BMP4, BMP8B, BRCA2, C14orf93, C1QL1, C2CD5, C5AR2, C6orf47, CA10, CACNG4, CAPN10, CASKIN2, CCN1, CCR10, CD58, CD8B, CDC20, CDC25C, CDK3, CDKL2,
CFAP410, CHRD, CIZ1, CLASP2, CLSTN3, CMAHP, CNGA1, CNNM3, COASY, COG4, COMMD4, CPN1, CRH, CSK, CSN1S1, CSNK1E, CSRP1, CTF1, CTPS2, CUBN, CWC25, CYP4A22, DAB2, DAPK2, DHFR,
DHRS12, DIAPH1, DNAJB12, DNM1, DOLK, DOLPP1, DYRK1A, DZIP3, EHBP1L1, EHHADH, EML3, ENG, ENOX2, EPB41L2, ERBB2, ERP44, ETAA1, EXD2, F12, FAM13A, FAM149A, FAM184A, FAM66D, FAM89B, FGF3,
FGF6, FIS1, FLJ21369, FOLR2, FOXRED2, FSCN1, FZD7, G6PC3, GABRG3, GCAT, GCGR, GIT1, GLP1R, GMEB1, GNAI2, GNG3, GRK2, GTF2F1, GTPBP1, GTSE1, HAB1, HARS2, HAUS5, HCFC1, HDAC6,
HELLS, HGSNAT, HLCS, HMGB1, HOXB3, HSD17B8, HTR1D, HTR6, IFNAR2, IGFBP7, IMPG2, INTS3, IQSEC2, ITGAE, ITGB5, ITIH5, ITSN2, JPT2, KCNQ1DN, KCTD7, KDELR3, KHNYN, KIAA0586, KIFC1, KLHL25,
KLHL29, LARS2, LENEP, LGALS13, LILRB3, LIMD1, LMCD1, LOC100507164, LOC100507630, LORICRIN, LRRC61, MAPK13, MARCHF1, MCM3AP, MCM9, MDH1, MEP1B, MET, METTL3, MTMR4, MTSS2, MVP, MXD1, MYO9A, NCOA1,
NECTIN1, NEK1, NF2, NFE2L1, NHLH1, NKTR, NMRK2, NOL12, NPPA, NR3C2, NUDT13, OAZ2, OGDH, ONECUT1, OPA1, PACS2, PAOX, PATZ1, PBLD, PCNA, PCNX2, PCYT1B, PDLIM7, PEF1, PEG10,
PER1, PFDN1, PGAP3, PHAF1, PHF1, PHF20L1, PHF8, PHLDB1, PIGF, PKN1, PLA2G3, PLEKHM2, PLK4, PPA2, PPIC, PPME1, PPP2R3A, PRKAA2, PRKRA, PRODH2, PRR16, PSMD11, PTGDR, PTGER1, PTP4A1,
RAB2A, RABGAP1, RABGGTA, RARRES1, RBX1, RECQL5, RGS14, RNFT2, RNLS, RNPS1, RPE65, RPL39, RPS6, RUFY3, SCGB2A1, SCN1B, SEMA4G, SETD3, SHOX, SLC12A1, SLC13A4, SLC18A1, SLC19A2, SLC22A17, SLC34A1,
SLC35C1, SLC38A1, SLC4A1, SLC5A3, SLC67A1, SMAD6, SNCG, SNU13, SORCS3, SP2, SRSF7, STAG1, STX4, SUCLG2, SURF1, SUZ12, SYNJ1, SYT1, TAPBP, TBC1D22B, TBC1D9, TBX6, TBXAS1, TCF3, TEP1,
THAP11, TIMELESS, TINF2, TLN1, TMEM127, TNPO2, TOMM22, TRAPPC9, TRIM46, TSC22D4, UBA7, UBAP2L, UBE2C, UNC93B1, USP19, VAMP4, VPS52, VSIG10, WDFY3, WIPI2, ZMYND8, ZNF219, ZNF460, ZNF747, ZSCAN12
